CPD001 MCF7 6H-trimethobenzamide hydrochloride-10.0
Homo sapiens, Enrichr library LINCS L1000 Chem Pert

Set type: genes differentially expressed after treatment with a drug or compound
Resource: https://clue.io/

Up-regulated or higher (10):
- AHNAK (AHNAK nucleoprotein)
- ASMT (acetylserotonin O-methyltransferase)
- ATP2A3 (ATPase sarcoplasmic/endoplasmic reticulum Ca2+ transporting 3)
- BTF3P11 (basic transcription factor 3 pseudogene 11)
- CEP104 (centrosomal protein 104)
- HLA-DRA (major histocompatibility complex, class II, DR alpha)
- MAPKBP1 (mitogen-activated protein kinase binding protein 1)
- MRPS2 (mitochondrial ribosomal protein S2)
- TBC1D31 (TBC1 domain family member 31)
- TLR4 (toll like receptor 4)

Down-regulated or lower (33):
- ADSS2 (adenylosuccinate synthase 2)
- ALOX5AP (arachidonate 5-lipoxygenase activating protein)
- ANK2 (ankyrin 2)
- API5 (apoptosis inhibitor 5)
- ARHGEF18 (Rho/Rac guanine nucleotide exchange factor 18)
- ARID1A (AT-rich interaction domain 1A)
- ARID3B (AT-rich interaction domain 3B)
- ATP6V0E1 (ATPase H+ transporting V0 subunit e1)
- ATP6V1G1 (ATPase H+ transporting V1 subunit G1)
- BCL6 (BCL6 transcription repressor)
- CAV1 (caveolin 1)
- CDT1 (chromatin licensing and DNA replication factor 1)
- CISD1 (CDGSH iron sulfur domain 1)
- COPS7B (COP9 signalosome subunit 7B)
- COPS8 (COP9 signalosome subunit 8)
- CREBBP (CREB binding lysine acetyltransferase)
- CTAG2 (cancer/testis antigen 2)
- CTAGE1 (cutaneous T cell lymphoma-associated antigen 1)
- CXCR3 (C-X-C motif chemokine receptor 3)
- DDX28 (DEAD-box helicase 28)
- DIDO1 (death inducer-obliterator 1)
- ETF1 (eukaryotic translation termination factor 1)
- FBXO9 (F-box protein 9)
- GNG5 (G protein subunit gamma 5)
- IL1R1 (interleukin 1 receptor type 1)
- NRSN2 (neurensin 2)
- NRTN (neurturin)
- RAI14 (retinoic acid induced 14)
- TEX264 (testis expressed 264, ER-phagy receptor)
- TICAM1 (TIR domain containing adaptor molecule 1)
- TMCO1 (transmembrane and coiled-coil domains 1)
- WASHC4 (WASH complex subunit 4)
- XK (X-linked Kx blood group antigen, Kell and VPS13A binding protein)
